Gene list: BRD-U25771771_-666_A375_6.0_h_10.0_um
Species: Homo sapiens
Database: Harmonizome dataset LINCS L1000 CMAP Signatures of Differentially Expressed Genes for Small Molecules
Set type: small molecule perturbation
Association: gene-small molecule associations by differential expression of gene following small molecule perturbation
Measurement: gene expression by L1000 assay

Increased expression (111):
- 1060P11.3
- ACKR3 (atypical chemokine receptor 3)
- AEBP1 (AE binding protein 1)
- ARHGEF2 (Rho/Rac guanine nucleotide exchange factor 2)
- ATF3 (activating transcription factor 3)
- BCL2A1 (BCL2 related protein A1)
- BGN (biglycan)
- BHLHE40 (basic helix-loop-helix family member e40)
- BTG2 (BTG anti-proliferation factor 2)
- CADM1 (cell adhesion molecule 1)
- CCL2 (C-C motif chemokine ligand 2)
- CD44 (CD44 molecule (IN blood group))
- CD55 (CD55 molecule (Cromer blood group))
- CDKN1A (cyclin dependent kinase inhibitor 1A)
- CLEC2B (C-type lectin domain family 2 member B)
- COLEC12 (collectin subfamily member 12)
- CSF2RB (colony stimulating factor 2 receptor subunit beta)
- CTSE (cathepsin E)
- CTSK (cathepsin K)
- CTSL (cathepsin L)
- CXCL2 (C-X-C motif chemokine ligand 2)
- CXCL3 (C-X-C motif chemokine ligand 3)
- CXCL8 (C-X-C motif chemokine ligand 8)
- CYP1B1 (cytochrome P450 family 1 subfamily B member 1)
- DDIT3 (DNA damage inducible transcript 3)
- DRAM1 (DNA damage regulated autophagy modulator 1)
- EDN3 (endothelin 3)
- EEF1A2 (eukaryotic translation elongation factor 1 alpha 2)
- EFEMP1 (EGF-like fibulin extracellular matrix protein 1)
- FABP4 (fatty acid binding protein 4)
- FADS1 (fatty acid desaturase 1)
- FBP1 (fructose-bisphosphatase 1)
- FMOD (fibromodulin)
- G0S2 (G0/G1 switch 2)
- GADD45B (growth arrest and DNA damage inducible beta)
- GCH1 (GTP cyclohydrolase 1)
- HBB (hemoglobin subunit beta)
- HMOX1 (heme oxygenase 1)
- ICAM1 (intercellular adhesion molecule 1)
- IER3 (immediate early response 3)
- IGFBP7 (insulin like growth factor binding protein 7)
- IKBKE (inhibitor of nuclear factor kappa B kinase subunit epsilon)
- IL1B (interleukin 1 beta)
- IL1R1 (interleukin 1 receptor type 1)
- IL6 (interleukin 6)
- INHBA (inhibin subunit beta A)
- INSIG1 (insulin induced gene 1)
- ISG20 (interferon stimulated exonuclease gene 20)
- ISLR (immunoglobulin superfamily containing leucine rich repeat)
- KLF4 (KLF transcription factor 4)
- LAMB3 (laminin subunit beta 3)
- LAMC2 (laminin subunit gamma 2)
- LDLR (low density lipoprotein receptor)
- LGALS4 (galectin 4)
- MAFF (MAF bZIP transcription factor F)
- MAOA (monoamine oxidase A)
- MGLL (monoglyceride lipase)
- MGP (matrix Gla protein)
- MT1F (metallothionein 1F)
- MT1G (metallothionein 1G)
- MT1X (metallothionein 1X)
- MTMR11 (myotubularin related protein 11)
- MYH11 (myosin heavy chain 11)
- NET1 (neuroepithelial cell transforming 1)
- NFKB1 (nuclear factor kappa B subunit 1)
- NFKB2 (nuclear factor kappa B subunit 2)
- NR4A3 (nuclear receptor subfamily 4 group A member 3)
- NTRK2 (neurotrophic receptor tyrosine kinase 2)
- NUPR1 (nuclear protein 1, transcriptional regulator)
- OPTN (optineurin)
- P2RX4 (purinergic receptor P2X 4)
- P3H2 (prolyl 3-hydroxylase 2)
- PAPSS2 (3'-phosphoadenosine 5'-phosphosulfate synthase 2)
- PCK2 (phosphoenolpyruvate carboxykinase 2, mitochondrial)
- PDGFRL (platelet derived growth factor receptor like)
- PFKFB3 (6-phosphofructo-2-kinase/fructose-2,6-biphosphatase 3)
- PHYH (phytanoyl-CoA 2-hydroxylase)
- PIK3C2B (phosphatidylinositol-4-phosphate 3-kinase catalytic subunit type 2 beta)
- PLAT (plasminogen activator, tissue type)
- PLAU (plasminogen activator, urokinase)
- PLEKHM1 (pleckstrin homology and RUN domain containing M1)
- PPP1R15A (protein phosphatase 1 regulatory subunit 15A)
- PTGER4 (prostaglandin E receptor 4)
- RAB29 (RAB29, member RAS oncogene family)
- RELB (RELB proto-oncogene, NF-kB subunit)
- RFTN1 (raftlin, lipid raft linker 1)
- SDC4 (syndecan 4)
- SELE (selectin E)
- SLC2A3 (solute carrier family 2 member 3)
- SLC2A6 (solute carrier family 2 member 6)
- SLC39A8 (solute carrier family 39 member 8)
- SLC7A11 (solute carrier family 7 member 11)
- SLC7A7 (solute carrier family 7 member 7)
- SMAD3 (SMAD family member 3)
- SOD2 (superoxide dismutase 2)
- SPRY1 (sprouty RTK signaling antagonist 1)
- SQSTM1 (sequestosome 1)
- THBS2 (thrombospondin 2)
- TMEM176A (transmembrane protein 176A)
- TMEM176B (transmembrane protein 176B)
- TNFAIP2 (TNF alpha induced protein 2)
- TNFAIP3 (TNF alpha induced protein 3)
- TNFAIP8 (TNF alpha induced protein 8)
- TNFRSF11B (TNF receptor superfamily member 11b)
- TNIP1 (TNFAIP3 interacting protein 1)
- TP53 (tumor protein p53)
- TRAF1 (TNF receptor associated factor 1)
- TRIB3 (tribbles pseudokinase 3)
- VCAM1 (vascular cell adhesion molecule 1)
- ZFP36 (ZFP36 zinc finger CCCH-type)
- ZMIZ1 (zinc finger MIZ-type containing 1)

Decreased expression (43):
- AKR1C1 (aldo-keto reductase family 1 member C1)
- AKR1C2 (aldo-keto reductase family 1 member C2)
- AURKA (aurora kinase A)
- BCL11A (BCL11 transcription factor A)
- BIRC5 (baculoviral IAP repeat containing 5)
- CALD1 (caldesmon 1)
- CAV2 (caveolin 2)
- CCNA2 (cyclin A2)
- CCND1 (cyclin D1)
- CCNE2 (cyclin E2)
- CCNF (cyclin F)
- CD24 (CD24 molecule)
- CDC25A (cell division cycle 25A)
- COL4A5 (collagen type IV alpha 5 chain)
- CSE1L (chromosome segregation 1 like)
- CXCL13 (C-X-C motif chemokine ligand 13)
- DEFB1 (defensin beta 1)
- DKK1 (dickkopf Wnt signaling pathway inhibitor 1)
- FAM3C (FAM3 metabolism regulating signaling molecule C)
- GCLC (glutamate-cysteine ligase catalytic subunit)
- GJA1 (gap junction protein alpha 1)
- GPX1 (glutathione peroxidase 1)
- IKZF1 (IKAROS family zinc finger 1)
- ITGA6 (integrin subunit alpha 6)
- KIAA0485
- KIF20A (kinesin family member 20A)
- MALT1 (MALT1 paracaspase)
- MEGF9 (multiple EGF like domains 9)
- MOK (MOK protein kinase)
- MXRA7 (matrix remodeling associated 7)
- NPTX2 (neuronal pentraxin 2)
- NT5DC2 (5'-nucleotidase domain containing 2)
- POLR2L (RNA polymerase II, I and III subunit L)
- PROM1 (prominin 1)
- PSPH (phosphoserine phosphatase)
- SORD (sorbitol dehydrogenase)
- SPTSSA (serine palmitoyltransferase small subunit A)
- SSR1 (signal sequence receptor subunit 1)
- TOP2A (DNA topoisomerase II alpha)
- TSPAN13 (tetraspanin 13)
- TUBA4A (tubulin alpha 4a)
- UBE2S (ubiquitin conjugating enzyme E2 S)
- VCAN (versican)
